# CPC011 VCAP 6H-latanoprost-10.0

Organism: Homo sapiens
Source: Enrichr library LINCS L1000 Chem Pert
Set type: genes differentially expressed after treatment with a drug or compound
Resource: https://clue.io/

Up-regulated or higher (30):
- AGPAT2 (1-acylglycerol-3-phosphate O-acyltransferase 2)
- ANKRA2 (ankyrin repeat family A member 2)
- APMAP (adipocyte plasma membrane associated protein)
- ASXL2 (ASXL transcriptional regulator 2)
- ATP5MJ (ATP synthase membrane subunit j)
- BZW1 (basic leucine zipper and W2 domains 1)
- CAPZA2 (capping actin protein of muscle Z-line subunit alpha 2)
- CASP1 (caspase 1)
- CCND1 (cyclin D1)
- CDC14B (cell division cycle 14B)
- CDK16 (cyclin dependent kinase 16)
- CEP72 (centrosomal protein 72)
- CNMD (chondromodulin)
- DKK3 (dickkopf Wnt signaling pathway inhibitor 3)
- DPT (dermatopontin)
- EN1 (engrailed homeobox 1)
- ENPP1 (ectonucleotide pyrophosphatase/phosphodiesterase 1)
- HLA-DRA (major histocompatibility complex, class II, DR alpha)
- JPT2 (Jupiter microtubule associated homolog 2)
- LILRB3 (leukocyte immunoglobulin like receptor B3)
- NEU2 (neuraminidase 2)
- NRG1 (neuregulin 1)
- OGDH (oxoglutarate dehydrogenase)
- PTPN22 (protein tyrosine phosphatase non-receptor type 22)
- PTPRC (protein tyrosine phosphatase receptor type C)
- PTPRJ (protein tyrosine phosphatase receptor type J)
- TMEM230 (transmembrane protein 230)
- TNIP1 (TNFAIP3 interacting protein 1)
- XBP1 (X-box binding protein 1)
- YRDC (yrdC N6-threonylcarbamoyltransferase domain containing)

Down-regulated or lower (19):
- ALDOA (aldolase, fructose-bisphosphate A)
- ASPH (aspartate beta-hydroxylase)
- CACNB2 (calcium voltage-gated channel auxiliary subunit beta 2)
- CCDC144A (coiled-coil domain containing 144A)
- CD40 (CD40 molecule)
- CLEC1B (C-type lectin domain family 1 member B)
- CTSE (cathepsin E)
- CYP1A1 (cytochrome P450 family 1 subfamily A member 1)
- DFFA (DNA fragmentation factor subunit alpha)
- FAM234B (family with sequence similarity 234 member B)
- HSPA13 (heat shock protein family A (Hsp70) member 13)
- IFNA2 (interferon alpha 2)
- ITIH3 (inter-alpha-trypsin inhibitor heavy chain 3)
- KCNK7 (potassium two pore domain channel subfamily K member 7)
- MLLT11 (MLLT11 transcription factor 7 cofactor)
- NPR1 (natriuretic peptide receptor 1)
- OTUB1 (OTU deubiquitinase, ubiquitin aldehyde binding 1)
- PLS1 (plastin 1)
- POLD4 (DNA polymerase delta 4, accessory subunit)
